BRD-K87909389_alvocidib_HA1E_24_h_1.11_um
Homo sapiens, Harmonizome dataset LINCS L1000 CMAP Signatures of Differentially Expressed Genes for Small Molecules

Set type: small molecule perturbation
Association: gene-small molecule associations by differential expression of gene following small molecule perturbation
Measurement: gene expression by L1000 assay

Increased expression (219):
CHODL, PPT1, EDNRA, TIMP1, TMT1A, SST, NUCB1, IL1A, ADD3, FPR3, FCER1G, SFRP4, LYZ, ST18, SCG5, ITFG1, CXCL10, IGSF6, RGS16, CSTA, FEZ1, PLVAP, PDZD2, FST, SERPINA3,
DLK1, CPB1, CYP2J2, COL10A1, HTRA1, DHRS3, CFI, ABCA1, CXCL13, SERPINA1, FGFR3, ITM2A, CA2, ALDH5A1, CCRL2, TMEM47, GPM6B, IDS, S100A8, CFD, MMP9, IDO1, EPHX1, C1QB, ENPP2,
C3, ITGA4, RNASET2, CPM, LAMP2, BPIFA1, NCF2, RARRES2, LAPTM5, SUSD4, CFLAR, TIMP3, GSN, HSD11B1, ASPH, FRY, COL18A1, CD84, COL6A3, CPE, TMEM231, SCGB2A1, RBP4, CTSK, ZNF91,
WFDC2, NMU, PCOLCE2, C1QA, MSR1, FGG, EPHA3, FGFR2, ISYNA1, IFITM2, DENND1B, BTG2, GPC4, FXYD3, APOE, ANGPTL2, EIF5A, A2M, COL6A2, SAT1, CLEC7A, IL7R, TF, EGR1, ASPN,
PLTP, FMO2, CD74, TCTN1, LTBP1, COL6A1, CCL4, DKK3, CCL8, CD302, MAGI2, TMEM140, FOLR1, GPM6A, METRN, CP, PLD3, BBX, IFI44, KCNJ2, XIST, TMEM158, EGFL6, FLT1, CXCR4,
CILP, IL13RA2, SERPINF1, MEIS2, DPT, HCAR3, APOC1, LOC100272216, COL3A1, CHI3L1, CDH11, IFITM1, H2BC21, SERPING1, IFITM3, GM2A, PDGFRA, OLR1, GUSBP3, GPNMB, MXRA5, LAMP3, CD44, H1-2, DCN,
ADH1B, TOX, TWIST1, SLC6A8, SSPN, CHST1, EXPH5, TUSC3, RGCC, COL11A1, STC1, FRZB, PRKAR2B, CALR, ZNF331, F13A1, ZNF423, TYROBP, AQP9, SRD5A1, AQP1, EPAS1, 1060P11.3, ST6GALNAC2, PEG3,
RGS5, SELENOP, FOXF2, CXADR, OGFOD3, LRRC17, LPAR6, ADIRF, CTSS, GUCY1A1, PARM1, RCAN2, PRSS21, TGFB1, GJA1, CLEC10A, COL5A2, MAN1A1, ADGRF5, XCL1, CADM1, HEY1, SULF1, CYBB, NR4A2,
SPDEF, ZNF264, PTPRC, SPRY1, FCGR1BP, HLA-DQA1, STS, COL1A2, SPARCL1, PCDH17, ARHGAP25, PTN, BLNK, GLUL, MDFIC, SNX10, TREM2, GPR37, CXCL9

Decreased expression (89):
- NNMT (nicotinamide N-methyltransferase)
- U2AF1 (U2 small nuclear RNA auxiliary factor 1)
- SACS (sacsin molecular chaperone)
- USP1 (ubiquitin specific peptidase 1)
- MYBPC1 (myosin binding protein C1)
- AHNAK (AHNAK nucleoprotein)
- BAG3 (BAG cochaperone 3)
- FHL2 (four and a half LIM domains 2)
- SLC7A1 (solute carrier family 7 member 1)
- PARP2 (poly(ADP-ribose) polymerase 2)
- SRSF3 (serine and arginine rich splicing factor 3)
- KRT7 (keratin 7)
- WEE1 (WEE1 G2 checkpoint kinase)
- ACBD3 (acyl-CoA binding domain containing 3)
- TRAM2 (translocation associated membrane protein 2)
- RAPGEF2 (Rap guanine nucleotide exchange factor 2)
- CENPA (centromere protein A)
- KLF4 (KLF transcription factor 4)
- TSPYL5 (TSPY like 5)
- LSM6 (LSM6 homolog, U6 small nuclear RNA and mRNA degradation associated)
- TBC1D4 (TBC1 domain family member 4)
- MYO10 (myosin X)
- LDLR (low density lipoprotein receptor)
- SPTLC2 (serine palmitoyltransferase long chain base subunit 2)
- RCHY1 (ring finger and CHY zinc finger domain containing 1)
- NOP56 (NOP56 ribonucleoprotein)
- FOSL1 (FOS like 1, AP-1 transcription factor subunit)
- TRAPPC3 (trafficking protein particle complex subunit 3)
- TUBB3 (tubulin beta 3 class III)
- JMJD6 (jumonji domain containing 6, arginine demethylase and lysine hydroxylase)
- GLOD4 (glyoxalase domain containing 4)
- CDC25B (cell division cycle 25B)
- CRYAB (crystallin alpha B)
- DNAJB1 (DnaJ heat shock protein family (Hsp40) member B1)
- CDH2 (cadherin 2)
- HOXC6 (homeobox C6)
- HMGCS1 (3-hydroxy-3-methylglutaryl-CoA synthase 1)
- CDC20 (cell division cycle 20)
- HOXA10 (homeobox A10)
- CDC25A (cell division cycle 25A)
- HNRNPDL (heterogeneous nuclear ribonucleoprotein D like)
- UAP1 (UDP-N-acetylglucosamine pyrophosphorylase 1)
- FZD7 (frizzled class receptor 7)
- TUBB4B (tubulin beta 4B class IVb)
- NUP62 (nucleoporin 62)
- TXLNA (taxilin alpha)
- ATP1B1 (ATPase Na+/K+ transporting subunit beta 1)
- TIMM9 (translocase of inner mitochondrial membrane 9)
- CYTH1 (cytohesin 1)
- KIF2C (kinesin family member 2C)
- TNC (tenascin C)
- TPX2 (TPX2 microtubule nucleation factor)
- PSMG1 (proteasome assembly chaperone 1)
- TNFRSF11B (TNF receptor superfamily member 11b)
- HNRNPA1 (heterogeneous nuclear ribonucleoprotein A1)
- TUBB2A (tubulin beta 2A class IIa)
- SCAND1 (SCAN domain containing 1)
- PAX8 (paired box 8)
- CENPF (centromere protein F)
- MARCKS (myristoylated alanine rich protein kinase C substrate)
- SERBP1 (SERPINE1 mRNA binding protein 1)
- MELK (maternal embryonic leucine zipper kinase)
- USP22 (ubiquitin specific peptidase 22)
- KLF6 (KLF transcription factor 6)
- RPL36AL (ribosomal protein L36a like)
- PCNA (proliferating cell nuclear antigen)
- MET (MET proto-oncogene, receptor tyrosine kinase)
- USP7 (ubiquitin specific peptidase 7)
- CKS2 (CDC28 protein kinase regulatory subunit 2)
- PPIF (peptidylprolyl isomerase F)
- AURKA (aurora kinase A)
- ABL1 (ABL proto-oncogene 1, non-receptor tyrosine kinase)
- HMOX1 (heme oxygenase 1)
- CYP1B1 (cytochrome P450 family 1 subfamily B member 1)
- CSE1L (chromosome segregation 1 like)
- ARPC5L (actin related protein 2/3 complex subunit 5 like)
- SYNCRIP (synaptotagmin binding cytoplasmic RNA interacting protein)
- PFKP (phosphofructokinase, platelet)
- EIF4E (eukaryotic translation initiation factor 4E)
- RAE1 (ribonucleic acid export 1)
- GRSF1 (G-rich RNA sequence binding factor 1)
- VAPB (VAMP associated protein B and C)
- UBE2S (ubiquitin conjugating enzyme E2 S)
- IDI1 (isopentenyl-diphosphate delta isomerase 1)
- KRT10 (keratin 10)
- HOXA5 (homeobox A5)
- CCNA2 (cyclin A2)
- IGFBP4 (insulin like growth factor binding protein 4)
- MRPS2 (mitochondrial ribosomal protein S2)
